Gene list: Volasertib_SW 1088
Species: Homo sapiens
Database: Harmonizome dataset Tahoe Therapeutics Tahoe 100M Perturbation Atlas
Description: Volasertib perturbation in SW 1088 cell line (Tahoe Therapeutics)
Set type: drug perturbation
Association: gene-drug perturbation associations by differential expression of gene following drug perturbation
Measurement: gene expression by RNA-seq

Increased expression (100):
- IGFBP3 (insulin like growth factor binding protein 3)
- COL6A3 (collagen type VI alpha 3 chain)
- ERRFI1 (ERBB receptor feedback inhibitor 1)
- ELL2 (elongation factor for RNA polymerase II 2)
- NRXN3 (neurexin 3)
- HYCC1 (hyccin PI4KA lipid kinase complex subunit 1)
- KCNMA1 (potassium calcium-activated channel subfamily M alpha 1)
- TENT5A (terminal nucleotidyltransferase 5A)
- RABGEF1 (RAB guanine nucleotide exchange factor 1)
- HOOK2 (hook microtubule tethering protein 2)
- GBE1 (1,4-alpha-glucan branching enzyme 1)
- SEMA5A (semaphorin 5A)
- FNIP1 (folliculin interacting protein 1)
- TRIO (trio Rho guanine nucleotide exchange factor)
- BACE2 (beta-secretase 2)
- HNRNPC (heterogeneous nuclear ribonucleoprotein C)
- AP3B1 (adaptor related protein complex 3 subunit beta 1)
- TRA2A (transformer 2 alpha homolog)
- FAM13A (family with sequence similarity 13 member A)
- B2M (beta-2-microglobulin)
- PRELID2 (PRELI domain containing 2)
- DLG1 (discs large MAGUK scaffold protein 1)
- ABL2 (ABL proto-oncogene 2, non-receptor tyrosine kinase)
- AFF4 (ALF transcription elongation factor 4)
- SND1 (staphylococcal nuclease and tudor domain containing 1)
- ERO1A (endoplasmic reticulum oxidoreductase 1 alpha)
- GOLGB1 (golgin B1)
- VEGFA (vascular endothelial growth factor A)
- GFPT1 (glutamine--fructose-6-phosphate transaminase 1)
- ATP13A3 (ATPase 13A3)
- ARRDC3 (arrestin domain containing 3)
- ZBTB20 (zinc finger and BTB domain containing 20)
- FER (FER tyrosine kinase)
- KMT2C (lysine methyltransferase 2C)
- PAG1 (phosphoprotein membrane anchor with glycosphingolipid microdomains 1)
- AP3S1 (adaptor related protein complex 3 subunit sigma 1)
- EFNA5 (ephrin A5)
- SF3B1 (splicing factor 3b subunit 1)
- GARS1 (glycyl-tRNA synthetase 1)
- NBAS (NBAS subunit of NRZ tethering complex)
- ZCCHC7 (zinc finger CCHC-type containing 7)
- ZSWIM6 (zinc finger SWIM-type containing 6)
- RYBP (RING1 and YY1 binding protein)
- MMAB (metabolism of cobalamin associated B)
- NPTN (neuroplastin)
- SOD2 (superoxide dismutase 2)
- MARCHF7 (membrane associated ring-CH-type finger 7)
- ITPR1 (inositol 1,4,5-trisphosphate receptor type 1)
- PDGFC (platelet derived growth factor C)
- TTC3 (tetratricopeptide repeat domain 3)
- CADM1 (cell adhesion molecule 1)
- SLC5A3 (solute carrier family 5 member 3)
- AKAP9 (A-kinase anchoring protein 9)
- SAMD4A (sterile alpha motif domain containing 4A)
- NPM1 (nucleophosmin 1)
- USP9X (ubiquitin specific peptidase 9 X-linked)
- GLIS3 (GLIS family zinc finger 3)
- RICTOR (RPTOR independent companion of MTOR complex 2)
- WDFY3 (WD repeat and FYVE domain containing 3)
- IFRD1 (interferon related developmental regulator 1)
- WNT5A (Wnt family member 5A)
- MBD5 (methyl-CpG binding domain protein 5)
- CXCL8 (C-X-C motif chemokine ligand 8)
- FTH1 (ferritin heavy chain 1)
- AP1G1 (adaptor related protein complex 1 subunit gamma 1)
- GNAI3 (G protein subunit alpha i3)
- FXR1 (FMR1 autosomal homolog 1)
- SUCO (SUN domain containing ossification factor)
- SFPQ (splicing factor proline and glutamine rich)
- RNF145 (ring finger protein 145)
- ATP2B1 (ATPase plasma membrane Ca2+ transporting 1)
- UBA6 (ubiquitin like modifier activating enzyme 6)
- OPTN (optineurin)
- TMEM167A (transmembrane protein 167A)
- HMGA2 (high mobility group AT-hook 2)
- SLC2A1 (solute carrier family 2 member 1)
- LPP (LIM domain containing preferred translocation partner in lipoma)
- TANK (TRAF family member associated NFKB activator)
- NDRG1 (N-myc downstream regulated 1)
- TNKS (tankyrase)
- FAM13B (family with sequence similarity 13 member B)
- MORF4L2 (mortality factor 4 like 2)
- RLF (RLF zinc finger)
- SLC4A7 (solute carrier family 4 member 7)
- SEL1L (SEL1L adaptor subunit of SYVN1 ubiquitin ligase)
- TENT2 (terminal nucleotidyltransferase 2)
- EXOC4 (exocyst complex component 4)
- MYCBP2 (MYC binding protein 2)
- MYH9 (myosin heavy chain 9)
- DMTF1 (cyclin D binding myb like transcription factor 1)
- ARHGAP22 (Rho GTPase activating protein 22)
- COG5 (component of oligomeric golgi complex 5)
- CYLD (CYLD lysine 63 deubiquitinase)
- COG6 (component of oligomeric golgi complex 6)
- CDH11 (cadherin 11)
- PMM2 (phosphomannomutase 2)
- ITGA2 (integrin subunit alpha 2)
- BNIP3 (BCL2 interacting protein 3)
- PFKFB4 (6-phosphofructo-2-kinase/fructose-2,6-biphosphatase 4)
- ZNF644 (zinc finger protein 644)

Decreased expression (100):
TMSB10, GAPDH, VIM, MT2A, PTMA, FN1, COL1A1, COL1A2, ENO1, UBC, HSP90B1, POTEF, TGFBI, FTL, HLA-B, SERPINE1, HSPA5, TIMP3, SERPINE2, LGALS1, RPL23, RPLP1, LDHA, ZC3HAV1, TXNIP,
GRB10, F3, TPM4, ERC2, ARID4B, TPT1, NUCKS1, PDIA3, RRBP1, S100A6, S100A10, AHNAK, SEPTIN7, ATRX, RPL37A, SEC61G, SLC25A37, TFPI, HLA-C, TMEM158, H3-3B, AKT3, VDAC1, YWHAZ, LMNA,
OAZ1, GNAS, RPS8, SOS2, YWHAB, PPFIBP1, CD44, FKBP10, DDIT4, HMGB2, ITM2B, FLNB, IFIT2, PKM, RPS23, WSB1, LONP2, PSD3, CAV1, RPL37, CDK6, P4HB, CKAP4, DPYD, PGK1,
SRPK2, ANXA5, RPS11, HS2ST1, JUN, MLLT3, WAC, ATP5F1E, MARCKS, MT1X, TOMM7, DEK, RPL27A, RPL34, FEZ2, RPS25, PFN1, NAP1L1, TMEM41B, GCC2, EIF4A1, LAMC1, GNAQ, RPS13, ACTG1
